Gene list: GSE217541,GSE217543_0_v_2_tet1_human
Species: Homo sapiens
Database: Harmonizome dataset RummaGEO Gene Perturbation Signatures
Description: imelc bulkrnaseq cell line ucla1 control vs hesc bulkrnaseq cell line ucla1 tet1 catalytic domain knockout (RummaGEO, )
Study: GSE217541, GSE217543
Link: https://rummageo.com/term-search?q=GSE217541,GSE217543
Set type: gene perturbation
Association: gene-gene perturbation associations by differential expression of genes across RNA-seq samples from NCBI GEO
Measurement: gene expression by RNA-seq

Increased expression (1032):
ABCD1, ABCD3, ABCD4, ABLIM1, ABRACL, ABT1, ACAP3, ACP4, ACSL3, ACSL4, ADGRE2, ADGRE5, ADGRL2, ADM, ADPRM, AGAP4, AGAP6, AGO3, AIMP1, AK1, AK2, AK6, AKAP17A, AKAP7, ALDH3A2,
ALG5, ALKBH3, AMH, AMPD3, ANAPC10, ANKHD1-EIF4EBP3, ANKLE1, ANKRD13D, ANKRD23, ANKRD34A, ANP32B, ANTXR2, ANXA2, ANXA5, APBA2, APEX2, APTX, ARFGAP1, ARFRP1, ARHGDIA, ARHGEF1, ARID3A, ARIH1, ARMC1, ARPC1A,
ARPC5, ASB16, ASDURF, ASRGL1, ASXL1, ATAD1, ATF7IP2, ATP5MC3, ATP5ME, ATP5MF, ATP5MG, ATP5MJ, ATP5MK, ATP5PB, ATP5PF, ATP5PO, ATP6AP2, ATP6V1D, ATP6V1E1, ATP6V1G1, BAG2, BAG3, BAZ1A, BCAP31, BCCIP,
BCDIN3D, BCL2L11, BET1L, BHLHE40, BIN3, BIRC2, BIVM, BMP8B, BOLA2B, BOLA3, BPNT2, BRD2, BTG3, BZW1, C11orf98, C14orf119, C15orf40, C19orf53, C1D, C1orf159, C1orf174, C1orf52, C1QBP, C5orf22, C6orf89,
C8orf58, C8orf88, CA2, CA3, CACNB3, CAPZA2, CARS2, CC2D1B, CCDC124, CCDC150, CCDC57, CCDC59, CCDC82, CCNB1IP1, CCND2, CCNE2, CCNJ, CCNL1, CCNL2, CCT8, CD44, CD63, CDC45, CDK1, CDK8,
CDRT15, CDX1, CDX2, CEL, CENATAC, CENPA, CENPQ, CENPX, CEP152, CEP295, CEP55, CEP95, CETN2, CFAP36, CFL2, CGAS, CGRRF1, CHAC2, CHAF1B, CHCHD1, CHCHD7, CHD1, CHD7, CHMP1A, CHMP5,
CHRNA9, CHRNG, CHST11, CHSY1, CHUK, CHURC1, CIAO2A, CIBAR1, CIRBP, CKS1B, CKS2, CLASRP, CLK3, CMC1, CMC2, CNIH1, CNKSR3, COA6, COL7A1, COMMD3, COMMD3-BMI1, COMMD6, COPS9, COX14, COX5B,
COX7A2, COX7B, COXFA4, CPEB2, CRACD, CRTC3, CWC15, CXCL14, CYCS, CYP26B1, CYP2D7, CYP2R1, CYTL1, DAD1, DAGLA, DCTN6, DDAH1, DDHD2, DDX55, DENND5A, DEPDC1, DIABLO, DISP1, DLEC1, DMXL2,
DNAH14, DNAJA4, DNAJB5, DNAJB7, DNAJC15, DNAJC19, DNASE1, DOK3, DPCD, DPH3, DPM1, DPY30, DSEL, DUSP10, DUSP14, DVL1, DYNLL1, EED, EEF1B2, EEF1E1, EFEMP2, EFNA5, EIF1AD, EIF2B5, EIF2S1,
EIF3D, EIF3I, EIF3M, ELOC, EME1, EME2, EMP3, ENO1, ENTR1, ENY2, EPOP, ERCC3, ERI2, ERVK3-1, ESD, ESYT3, EXOC6, EXOSC9, EZH2, F2RL1, F3, FABP5, FAM120B, FAM133B, FAM156A,
FAM193B, FAM204A, FAM50A, FAM53B, FAM86B1, FANCI, FANK1, FAU, FBXO5, FBXW7, FGF23, FIGNL1, FKBP14, FKBP15, FKBP7, FLYWCH2, FMNL2, FNBP4, FNDC3A, FOSL1, FOSL2, FOXB1, FPGT, FRG1, FSCN1,
FSD1L, FST, FTH1, FUNDC2, FZR1, GAD1, GADD45A, GALE, GAS2L1, GBX2, GCFC2, GEMIN2, GEMIN6, GGH, GHDC, GIN1, GINS2, GJA1, GLIPR1L1, GLO1, GMNN, GNAI2, GNB1, GNG5, GNL3,
GNPDA2, GOLGA8A, GON7, GP1BA, GPC6, GPN2, GPR52, GRAMD4, GSTA4, GSTO1, GTF2A2, GTF2H3, GTF3A, H1-0, H2AC11, H2AC12, H2AC14, H2AC25, H2AC4, H2AC7, H2BC11, H3-4, H3C7, H4C15, HAUS1,
HDDC2, HDGFL2, HERC3, HGS, HIGD1A, HINT1, HLA-B, HM13, HMGCR, HMGN3, HPGD, HPS1, HRAS, HS3ST4, HSBP1, HSCB, HSD17B7, HSF2, HSPA13, HSPE1, IAH1, ID2, IDI1, IFFO1, IFT52,
IFT70A, IGFALS, IGFBP6, IGHMBP2, IKBIP, IKBKB, INVS, IRAK1, ITGAE, ITGB3BP, ITPR3, ITPRID2, JAGN1, JKAMP, KANK1, KANSL1, KIAA1217, KIF3B, KLF10, KLF5, KLRG1, KRCC1, KRR1, KRT10, L3HYPDH,
LAMB3, LAMC3, LAMTOR1, LAMTOR3, LAMTOR5, LBHD1, LCOR, LDAH, LDHA, LGALS12, LIX1L, LRATD1, LRRC58, LRRC75A, LSM3, LSM5, LSM6, LY6G5B, LYPLA1, LZTR1, MAD2L1, MALSU1, MALT1, MAMDC4, MAP1LC3B,
MAP3K7, MAP7D1, MARCKS, MBNL3, MCC, MCFD2, MCOLN1, MCPH1, MCRIP1, MED31, MEIS1, MELK, METTL17, METTL8, MEX3A, MEX3D, MFAP3, MGST3, MIPOL1, MIX23, MKNK1, MMAB, MMP1, MMP23B, MNAT1,
MND1, MOCOS, MOCS2, MORC4, MORF4L2, MOSPD1, MPZL2, MRI1, MRPL13, MRPL14, MRPL21, MRPL32, MRPL33, MRPL39, MRPL43, MRPL45, MRPL50, MRPL52, MRPL58, MRPS17, MRPS23, MRPS33, MRPS7, MRRF, MT2A,
MTA2, MTERF3, MTFP1, MTR, MUSK, MYL12A, MYL12B, MYL5, MYO19, MZT1, NAA10, NAA35, NABP1, NAE1, NAIP, NAXD, NBPF1, NBPF10, NBPF12, NBPF14, NBPF15, NBPF26, NBPF8, NCAPG, NDFIP2,
NDOR1, NDUFA11, NDUFA2, NDUFAF1, NDUFB3, NDUFB5, NDUFB6, NDUFB7, NDUFB9, NDUFC1, NDUFS4, NEBL, NECAB1, NECAP2, NEDD8, NEFL, NEIL3, NEK6, NETO1, NFIA, NFKB1, NFU1, NIPA1, NKIRAS1, NKRF,
NME1, NME2, NME5, NNAT, NOC3L, NOP10, NOTCH1, NPFFR2, NPM1, NPM3, NRIP1, NSA2, NT5DC3, NTN1, NTS, NUBP2, NUDT2, NUDT5, NUP37, NUP58, NUTM2A, ODR4, OLA1, ONECUT2, ORC6,
OSER1, OST4, OSTC, P3H1, PAK1IP1, PALD1, PAQR3, PARL, PARPBP, PARVB, PCDH11X, PCDHA3, PCDHAC1, PCDHB16, PCLAF, PCSK1, PDCD10, PDE1B, PDE6G, PDPK1, PDRG1, PEDS1, PET100, PEX2, PFDN2,
PFDN4, PFDN5, PGAM4, PHLDA1, PHYKPL, PIF1, PIGG, PIGH, PIK3C3, PILRB, PKIB, PKIG, PKP2, PKP3, PLAAT5, PLAUR, PLEKHA8, PLGRKT, PLK3, PLSCR1, PLXNA3, PLXNB3, PLXND1, PMS2, POFUT1,
POFUT3, POGLUT2, POLA2, POLG2, POLR1D, POLR2B, POLR2F, POLR2G, POLR2H, POLR2J, POLR2K, POM121C, POMP, POSTN, PPIAL4A, PPIL1, PPME1, PPP1R16A, PPP1R2, PPP1R3B, PPP1R9B, PRDX3, PRDX4, PRKAG1, PRKCA,
PRKRIP1, PRMT3, PRP4K, PRSS53, PSMA1, PSMA3, PSMA4, PSMA6, PSMB3, PSMC6, PSMD13, PSMD14, PSMD9, PSMG4, PTPRG, PTPRM, PTRH2, PUM3, PUS10, PUS7L, PYGL, QNG1, QRFPR, RAB13, RAB20,
RAB26, RAB31, RAB5C, RABGGTB, RAD51C, RAD9A, RALGDS, RAMAC, RANBP1, RAP1A, RAP2B, RB1, RBIS, RBM17, RBM34, RBP1, RCC1, RELA, RELT, REXO2, RFK, RGMB, RGPD6, RGS3, RHOT2,
RIC1, RIDA, RIN1, RIOK3, RIPK2, RLIG1, RMND1, RNF11, RNF126, RNF14, RNF144A, RNF145, RNF19B, RNF43, RNFT1, RNPEP, ROMO1, RPA3, RPAIN, RPL10A, RPL11, RPL12, RPL14, RPL17-C18orf32, RPL18,
RPL18A, RPL19, RPL21, RPL22L1, RPL23, RPL23A, RPL26, RPL26L1, RPL27, RPL27A, RPL30, RPL31, RPL32, RPL34, RPL35, RPL35A, RPL36, RPL36AL, RPL37, RPL37A, RPL38, RPL39, RPL41, RPL5, RPL6,
RPL7, RPL7A, RPL9, RPLP0, RPLP1, RPLP2, RPS10, RPS11, RPS12, RPS13, RPS14, RPS15A, RPS16, RPS17, RPS18, RPS19, RPS20, RPS21, RPS23, RPS25, RPS26, RPS27, RPS27A, RPS27L, RPS29,
RPS3, RPS3A, RPS4X, RPS5, RPS6, RPS6KA3, RPS7, RPS8, RPS9, RRAGB, RSL24D1, RTF2, RTKN, RWDD1, RWDD4, S100A10, S100A11, SACK1G, SATB2, SCARB1, SCML1, SCOC, SCRN1, SDHAF2, SDHAF3,
SEC11A, SEC14L4, SEC61G, SELENOF, SELENOK, SELENOW, SENP5, SERF1A, SERF1B, SERINC5, SERPINB6, SF3B6, SFSWAP, SFXN4, SGPP1, SHTN1, SIAH2, SIL1, SKIC8, SKOR1, SKOR2, SKP1, SLC12A4, SLC17A9, SLC25A14,
SLC25A30, SLC2A1, SLC2A14, SLC34A3, SLC35F5, SLC35F6, SLC39A1, SLC47A1, SLC4A7, SLC9D1, SLCO4C1, SLFN12, SLFN13, SLIRP, SLIT2, SLK, SLX1A, SMAP2, SMCHD1, SMIM20, SMIM32, SMYD2, SNAPC4, SNRPB2, SNRPD2,
SNRPE, SNRPG, SNX19, SNX29, SNX32, SNX5, SNX6, SOD1, SOWAHC, SOX11, SP5, SP8, SPAG1, SPAG9, SPDL1, SPDYE6, SRP14, SRP72, SRPK1, SRR, SS18L1, SSR1, SSR2, SSR3, SSR4,
STARD3NL, STK16, STK17A, STK26, STOML2, STOX2, STX1A, STX7, STX8, STYXL1, SUB1, SUCLG1, SUSD6, SYNE4, SZT2, TAF11, TAF12, TAF7, TAGLN2, TANC1, TANK, TAS1R3, TATDN1, TBC1D3B, TBC1D9B,
TBCA, TBX15, TCEAL7, TCF7, TCP1, TDG, TEK, TENT4A, TEX30, THEM4, THOC1, THOC7, TIA1, TIAM1, TIMM10, TIMM21, TIMM8B, TIMMDC1, TIMP1, TIPRL, TLL2, TM2D1, TMA7, TMBIM1, TMCO1,
TMED10, TMED2, TMEM126B, TMEM14B, TMEM14C, TMEM179B, TMEM183A, TMEM208, TMEM222, TMEM237, TMEM258, TMEM259, TMPRSS11E, TMSB10, TMSB15B, TMSB4X, TMX2, TMX3, TNFAIP8, TNFRSF10A, TNFRSF10B, TNFRSF10C, TNFRSF10D, TNPO2, TOMM20,
TOMM5, TOMM6, TOMM7, TOP3B, TOR4A, TP53RK, TPCN2, TPT1, TRAPPC3, TRIAP1, TRIB2, TRIM5, TRIM66, TRIT1, TRMT10A, TRMT11, TRMU, TRPM2, TSLIG1, TSLIG2, TSNAX, TSPAN18, TSPAN3, TSPO, TSPYL5,
TTC14, TUBB2B, TUBB3, TXN2, TXNDC17, TXNDC9, TYK2, TYMS, UBA52, UBE2D2, UBE2G2, UBE2M, UBE3B, UBE4A, UBL5, UCHL3, UCHL5, UFM1, UHMK1, UHRF2, UQCC2, UQCC5, UQCR11, UQCRH, UQCRQ,
UROD, USB1, USP15, USP21, UXT, VAMP3, VAPA, VASH2, VBP1, VDAC2, VDAC3, VMA12, VPS29, VSTM1, VTA1, VTI1A, WASF3, WASHC1, WDR27, WDR38, WDR45B, WLS, WNT10B, WNT5B, XTBD1,
YAF2, YEATS4, YJEFN3, YJU2B, ZBED6, ZBTB33, ZCCHC10, ZCCHC17, ZCCHC4, ZDHHC14, ZFAND1, ZFP3, ZFP30, ZFP82, ZHX2, ZKSCAN1, ZKSCAN2, ZMIZ2, ZNF165, ZNF195, ZNF221, ZNF23, ZNF266, ZNF276, ZNF28,
ZNF280C, ZNF32, ZNF320, ZNF337, ZNF346, ZNF410, ZNF432, ZNF485, ZNF518B, ZNF528, ZNF558, ZNF578, ZNF596, ZNF598, ZNF600, ZNF611, ZNF627, ZNF653, ZNF672, ZNF684, ZNF701, ZNF761, ZNF800, ZNF808, ZNF816,
ZNF83, ZNG1C, ZNG1E, ZNHIT1, ZNHIT3, ZRANB2, ZSWIM7

Decreased expression (271):
AARS1 AASS ABCA1 ABCC8 ACE ACOD1 ACSS1 ACVR2B ADAMTS12 ADAR ADGRE1 ADGRG2 ADRA1A ALDH5A1 APOB ARHGEF9 ASGR2 ATRX B3GAT1 BAZ2B BCAN BHLHE23 BICD1 BIK BPIFB3
BPTF C1orf21 C1orf94 C1QL1 C6orf15 CA4 CACNA1G CADM2 CAPN5 CBX2 CCDC141 CCDC34 CD163L1 CD55 CECR2 CFAP97D2 CHL1 CLIC4 CLIP3 CMYA5 CNTN1 COL11A2 COL9A1 COMP CREB3L3
CRMP1 CTNNA2 CXCL16 CYP2S1 DCX DEPTOR DGKI DGKK DLEU7 DLGAP3 DNMT3B DTX1 DUSP8 DYSF EHMT2 EPB41 EPHB6 ERBB2 ETS1 EXOC2 FAM171B FATE1 FILIP1 FLNB FOXD3
FOXO1 FXYD6-FXYD2 GNPTAB GOLGA6L24 GPC3 GPM6B GRB10 GRB7 GRIA4 GSX1 GTF2I GZMH HELLS HESX1 HEYL HHIP HIP1 HNRNPCL4 HNRNPH3 HOOK1 HSD11B2 INO80D IQSEC2 JARID2 KAT6B
KAT7 KDM4A KIF3C KIF5A KIF5C KIR2DL3 KIZ KLK10 KMT2C KMT5B KRT2 KRT4 LHFPL2 LILRA1 LMCD1 LOC124905743 LPAR4 LRAT LRRC3B LRRC4B LRRC53 LY6H LZTS1 MAD2L2 MAGED4
MAP7 MDK MEOX2 MFSD6 MINDY2 MLPH MMD2 MOGAT2 MS4A1 MSH6 MYH10 MYH14 MYH4 MYH8 MYO18B MYO1E MYO5B NALF1 NANOS1 NCAN NDRG2 NEB NLGN3 NLRP10 NLRP13
NMNAT2 NPPC NTRK3 NUP210 NYNRIN OPRD1 OR4D6 OR4M1 OSBPL10 OTUD1 PAMR1 PARP1 PCDH1 PCLO PCSK5 PDE3A PDZD2 PDZD4 PELI2 PHACTR2 PHGDH PIM2 PKD2L1 PLPPR3 PPP1R3A
PPP2R2B PSG7 PTPRS PTPRT PWWP2A RAB39B RALB RAMP2 RAPGEF5 RARRES2 RASGRP2 RBPMS RELB RSF1 S100A7A SALL2 SAMHD1 SCG3 SCG5 SCNN1B SCNN1G SEC14L5 SELENOP SENP2 SERPINA9
SERPING1 SFRP1 SHANK2 SIGLEC1 SKIL SLC24A4 SLC4A11 SLC7A8 SLITRK1 SMIM42 SNTG2 SOD3 SORBS1 SORCS1 SORL1 SPATA31A5 SPOCK2 ST6GAL2 ST8SIA5 STOM STRBP STX1B SVOPL SYNE2 SYT2
SYT3 TAFA4 TARS1 TCHHL1 TERF1 TEX13A TFE3 TJP2 TKTL1 TLX1 TMEM121B TMEM130 TMEM132B TMEM151B TMEM54 TMEM59L TMEM72 TNNT1 TP53I11 TRDN TRIL TRIM10 TRIM14 TRIM4 TRIM58
TSPYL2 TTBK1 TTR UGT8 UMOD UNC13A UNC13B UNC5B UNC79 USP44 UTRN WDFY1 WNK3 ZBTB3 ZDHHC22 ZMYND15 ZNF644 ZNF804B ZNF831 ZP4 ZSCAN10
